Set: Transdifferentiation Resistance Castration-Resistant Prostate GSE92721 2
Species: Mus musculus
Database: Enrichr library RNAseq Automatic GEO Signatures Mouse
Study: GSE92721
Set type: genes differentially expressed between conditions of a GEO RNA-seq study

Up-regulated or higher (250):
2900026A02Rik, A630023A22Rik, Abhd17c, Adamts1, Agrn, Ahnak, AIM1, Akap13, Alpk1, Ambp, Antxrl, Anxa3, Anxa8, Arhgap27, Arhgef2, Arpc1b, Aspa, Atp10b, Barx2, Bcl3, Bhlhe40, Btbd17, Btg2, Bzw2, Ca9,
Capn8, Casp1, Casp8, Ccl20, Cd14, Cd276, Cd44, Cdca7, Cdh1, Cdkn2b, Celsr1, Celsr2, Cfb, Clcf1, Cldn7, Clec2e, Clec2f, Cmip, Cnot6, Col17a1, Csnk1e, Ctnnb1, Cx3cl1, Cx3cr1, Cxadr,
Cyba, Cyfip1, Cyp4f40, Cyth4, Dsg2, Dsp, Duoxa2, Egfr, Elf4, Eml4, Enc1, Eno1, Entpd8, Epha2, Ephb3, Ets1, Fam124a, Fam135a, Fam3c, Fat1, Fcgr2b, Fes, Fggy, Fosl2, Foxa2,
Frrs1, Gabrp, Gadd45b, Gipc2, Gm38356, Gm7582, Gm7609, Gmip, Gpr137b, Gpx2, Gsr, H2-DMb2, Hck, Hes1, Hexb, Hjurp, Icam1, Ier5, Ifitm2, Il10rb, Il33, Inpp5d, Iqgap1, Irf2bp2, Itga2,
Itgb4, Jak3, Kif21b, Kif3b, Klf10, Klf3, Klf5, Krt14, Krt15, Krt4, Lad1, Lama5, Lamb3, Laptm5, Lgals3bp, Lgr4, Lif, Limk2, Lmnb1, Lrg1, Lrrc31, Ltbp2, Ly6e, Mab21l4, Man2b2,
Mapk13, Mdfi, Mdfic, Mfge8, Mgat3, Mgat5, Mia2, Mkrn2os, Mob3b, Mpeg1, Mtss1, Muc1, Mvp, Myo1e, Myo6, Myo9b, Naip2, Nav2, Nedd9, Nfix, Nfkb1, Nfkb2, Nfkbiz, Noxo1, Oplah,
Orai2, Osmr, Padi2, Pam, Panx1, Parm1, Parp8, Pde7a, Pira1, Pkm, Pkp1, Pkp3, Plbd1, Pld2, Plec, Plekha2, Plekhg3, Plscr3, Plxna1, Plxnb2, Plxnc1, Prag1, Prmt2ip, Pstpip1, Rab32,
Rab7b, Rac3, Rapgef5, Rarg, Reg1, Reg3g, Relb, Rflnb, Cck, Rnf145, Rnf186, Runx1, S100a11, Scd2, Sdc1, Serpinb5, Sfn, Sgpl1, Sh3rf1, Shisa5, Sipa1, Slc12a7, Gda, Slc25a24, Slc4a7,
Slc60a1, Slfn4, Xdh, Sox21, Sp100, Specc1, Spns2, Sppl2a, Sri, St3gal4, Stat3, Stim2, Sting1, Stra6, Sult1c2, Syk, Tanc1, Tbl1xr1, Tcirg1, Tent4a, Tfrc, Tgfa, Tgfbr2, Tgif1, Tifa,
Tlr1, Tlr13, Tlr2, Tlr4, Tmem131, Tmem176a, Tmem63a, Tnfsf10, Tns3, Tns4, Traf4, Trim8, Trpm6, Ugt2b34, Utp20, Vangl2, Vav1, Vill, Vtcn1, Xaf1, Zbtb39, Zfp36l1, Zhx2, Zmiz1, Znrf1

Down-regulated or lower (250):
9530002B09Rik Abca5 Acad11 Acad8 Acadsb Acrv1 Acta1 Actg2 Adck5 Akr1b1 Aldh6a1 Ankrd24 Arfgap3 Arhgap8 Arl6ip4 Asb16 Asl Atg13 Atp13a2 Atp5mf Atp6v1c2 AU040320 Aurkaip1 Bcat2 Bckdha
Bckdk Bend5 Bet1 Bmpr1b C1rb C1s2 Cacfd1 Ccdc149 Ccdc167 Ccdc92 Ccs Cdk2ap2 Cdk5rap3 Clpp Cnn1 Col4a4 Col4a6 Cope Coq9 Cox4i1 Cox7a2 Crip2 Cux2 Dbt Ddrgk1
Des Dgcr6 Dnajb9 Dohh Dtnb Eaf2 Edem2 Edf1 Egf Ehhadh Eif2s2 Ergic2 Ern1 Fcgbpl1 Fgf1 Ficd Fkbp11 Fkbp2 Fpgs Gars1 Gata2 Gata3os Gata3un Gatd3a Gcdh
Get4 Gga2 Glb1l3 Gm10177 Gm1110 Gm11894 Gm12872 Gm12876 Gm17131 Gm4149 Gm44973 Gm45038 Gm8730 Gm9625 Gmppa Gmppb Gnmt Gpr108 Gpt2 Grk1 Gsdma Gstm2 Gstz1 Guk1 H2az1
Hagh Hhip Ica1 Ift20 Isoc2a Itpk1 Jmjd8 Kifc2 Klf15 Kyat3 L2hgdh Lamc3 Lamtor2 Larp1b Ldaf1 Ldhb Lypd6 Macrod1 Magix Magt1 Man1a Manf Map2k2 Mccc2 Mcee
Mdh1 Mettl27 Micos10 Micos13 Mien1 Mmut Mpnd Mrgprc7-ps Mrps18a Msrb1 Mt1 Mt2 Mthfd2 Mylk Napa Ncdn Ndufa1 Ndufa7 Ndufb10 Ndufb11 Ndufb3 Ndufs6 Nudt22 Nxpe3 Ogfod2
Olfm1 Paip2b Pate9 Pbsn Pck2 Pcp4l1 Pde8b Pex11g Pfkfb4 Pfkm Phf19 Phgdh Pi15 Pnpla8 Pnpo Polr2j Pomgnt1 Ppp3ca Prdx6 Prdx6-ps2 Preb Prodh Psat1 Psen2 Pycr2
Rab3a Rabac1 Rcn1 Rnf185 Rnf5 Rpl27 Rpl36al Rpl37 Rpl9-ps7 Rps21 Sars1 Sec61b Sec61g Selenos Serf2 Serp1 Sp5 Sfxn2 Sgms2 Sgpp1 Slc11a2 Slc18a1 Slc22a1 Slc25a12 Slc25a28
Slc25a29 Slc33a1 Slc35h1 Slc39a7 Smad9 Smdt1 Sod1 Sorbs1 Spcs2 Spcs3 Srp54a Srp54b Srp68 Srp9 Stat5a Stim1 Sugp1 Suox Sybu Synm Synpo2 Tbx3 Tesk2 Tfdp2 Tfg
Tgm4 Timm13 Timm17b Tle2 Tmed9 Tmem214 Tmem258 Tmem47 Tpd52l1 Tpm2 Trabd Tspyl2 Tspyl4 Uba5 Ufc1 Ufl1 Uqcr11 Wars1 Washc2 Yars1 Yipf2 Zcchc17 Zdhhc3 Zfp488 Zfp697
